Organism: Homo sapiens
Source: Harmonizome dataset Tahoe Therapeutics Tahoe 100M Perturbation Atlas
Set type: drug perturbation
Association: gene-drug perturbation associations by differential expression of gene following drug perturbation
Measurement: gene expression by RNA-seq

Increased expression (100):
AKAP12, HSPA5, PLOD2, DGKD, FNDC3B, GBE1, MT2A, CANX, HNRNPA2B1, ERRFI1, GAPDH, STC1, MYH9, AHNAK, HSP90AB1, ELL2, MAP4K4, GOLGB1, PRELID2, GRAMD1B, COL6A3, ITGA2, KYNU, WWTR1, SMAD3,
FAM13A, NDRG1, BNIP3L, HIVEP2, PDIA4, HSPA8, P4HA1, ASPH, VMP1, PTPN1, BACE2, DOCK5, NPM1, TMED9, COL5A1, HYOU1, ZNF395, DYNC1H1, ANKRD28, ANO6, NFE2L1, ZNF292, TFPI, INHBA, MT1X,
CENPF, YEATS2, BRD2, MDM2, MKI67, HDLBP, ZBTB38, HELZ, FNIP1, EHBP1L1, SEPTIN9, PRKCSH, BOD1L1, PALM2AKAP2, TIMP3, SLC2A3, UACA, CD44, ATP13A3, SERINC1, MAGI2, RASA2, DNMBP, BNIP3, FLNB,
ZNF146, MIB1, SAMD4A, CLTC, GYS1, BRD4, SFTPA2, EIF4A2, KLF7, HIPK2, LRRTM4, GALNT2, TMEM39A, MACF1, EIF4B, PCBP3, FAM219A, RPS2, YBX3, PHF3, NIPBL, PPIA, HIF1A, BHLHE40, APLP2

Decreased expression (100):
- NALF1 (NALCN channel auxiliary factor 1)
- IGFBP3 (insulin like growth factor binding protein 3)
- ZC3HAV1 (zinc finger CCCH-type containing, antiviral 1)
- FN1 (fibronectin 1)
- GRB10 (growth factor receptor bound protein 10)
- PDE4D (phosphodiesterase 4D)
- SEMA5A (semaphorin 5A)
- VIM (vimentin)
- TMSB10 (thymosin beta 10)
- TPM4 (tropomyosin 4)
- IGF2 (insulin like growth factor 2)
- KCNMA1 (potassium calcium-activated channel subfamily M alpha 1)
- SEMA3A (semaphorin 3A)
- PSD3 (pleckstrin and Sec7 domain containing 3)
- EXT1 (exostosin glycosyltransferase 1)
- ZBTB20 (zinc finger and BTB domain containing 20)
- KCNQ5 (potassium voltage-gated channel subfamily Q member 5)
- NLGN1 (neuroligin 1)
- SOX5 (SRY-box transcription factor 5)
- VCL (vinculin)
- AUTS2 (activator of transcription and developmental regulator AUTS2)
- POTEF (POTE ankyrin domain family member F)
- PHLDA1 (pleckstrin homology like domain family A member 1)
- SPAG9 (sperm associated antigen 9)
- SDK1 (sidekick cell adhesion molecule 1)
- IQCJ-SCHIP1 (IQCJ-SCHIP1 readthrough)
- PTPRG (protein tyrosine phosphatase receptor type G)
- TENM3 (teneurin transmembrane protein 3)
- HLA-A (major histocompatibility complex, class I, A)
- PKM (pyruvate kinase M1/2)
- SYT1 (synaptotagmin 1)
- SBF2 (SET binding factor 2)
- NAV3 (neuron navigator 3)
- CCND1 (cyclin D1)
- TGFBI (transforming growth factor beta induced)
- BMPR2 (bone morphogenetic protein receptor type 2)
- EGR1 (early growth response 1)
- ARHGAP24 (Rho GTPase activating protein 24)
- COL5A2 (collagen type V alpha 2 chain)
- CADM1 (cell adhesion molecule 1)
- RBMS3 (RNA binding motif single stranded interacting protein 3)
- IGFBP5 (insulin like growth factor binding protein 5)
- PTK2 (protein tyrosine kinase 2)
- RIGI (RNA sensor RIG-I)
- HLA-B (major histocompatibility complex, class I, B)
- TNS3 (tensin 3)
- LPP (LIM domain containing preferred translocation partner in lipoma)
- PRR16 (proline rich 16)
- RSAD2 (radical S-adenosyl methionine domain containing 2)
- CDH12 (cadherin 12)
- PDIA3 (protein disulfide isomerase family A member 3)
- ZNF804A (zinc finger protein 804A)
- ANKRD11 (ankyrin repeat domain 11)
- VDAC1 (voltage dependent anion channel 1)
- NAV1 (neuron navigator 1)
- LYPD6B (LY6/PLAUR domain containing 6B)
- DPYD (dihydropyrimidine dehydrogenase)
- IMMP2L (inner mitochondrial membrane peptidase subunit 2)
- DDX60 (DExD/H-box helicase 60)
- PMAIP1 (phorbol-12-myristate-13-acetate-induced protein 1)
- NAALADL2 (N-acetylated alpha-linked acidic dipeptidase like 2)
- IL7R (interleukin 7 receptor)
- PTGS2 (prostaglandin-endoperoxide synthase 2)
- SEMA3D (semaphorin 3D)
- WARS1 (tryptophanyl-tRNA synthetase 1)
- SLC7A11 (solute carrier family 7 member 11)
- PTPRK (protein tyrosine phosphatase receptor type K)
- HSP90AA1 (heat shock protein 90 alpha family class A member 1)
- PLCB4 (phospholipase C beta 4)
- GNB1 (G protein subunit beta 1)
- CACNA2D1 (calcium voltage-gated channel auxiliary subunit alpha2delta 1)
- CDK14 (cyclin dependent kinase 14)
- EDIL3 (EGF like and discoidin domains 3)
- PABPC1 (poly(A) binding protein cytoplasmic 1)
- IL1RAPL1 (interleukin 1 receptor accessory protein like 1)
- PRSS23 (serine protease 23)
- RTN4 (reticulon 4)
- DMD (dystrophin)
- CALD1 (caldesmon 1)
- TNNC1 (troponin C1, slow skeletal and cardiac type)
- AGAP1 (ArfGAP with GTPase domain, ankyrin repeat and PH domain 1)
- ROBO2 (roundabout guidance receptor 2)
- AKT3 (AKT serine/threonine kinase 3)
- ITGB1 (integrin subunit beta 1)
- CLMP (CXADR like cell adhesion molecule)
- JAZF1 (JAZF zinc finger 1)
- SPARC (secreted protein acidic and cysteine rich)
- STK17A (serine/threonine kinase 17a)
- HS6ST3 (heparan sulfate 6-O-sulfotransferase 3)
- FAF1 (Fas associated factor 1)
- USP34 (ubiquitin specific peptidase 34)
- DENND1A (DENN domain containing 1A)
- TCF12 (transcription factor 12)
- MRC2 (mannose receptor C-type 2)
- OASL (2'-5'-oligoadenylate synthetase like)
- KDELR2 (KDEL endoplasmic reticulum protein retention receptor 2)
- CYP1B1 (cytochrome P450 family 1 subfamily B member 1)
- HMGA1 (high mobility group AT-hook 1)
- CKAP4 (cytoskeleton associated protein 4)
- TCF7L2 (transcription factor 7 like 2)

Gene list: Goserelin (acetate)_H4
Goserelin (acetate) perturbation in H4 cell line (Tahoe Therapeutics)
